Gene list: SDC2
Species: Homo sapiens
Database: Harmonizome dataset CM4AI KOLF21J CRISPRi Gene Perturbation Atlas
Description: syndecan 2. The protein encoded by this gene is a transmembrane (type I) heparan sulfate proteoglycan and is a member of the syndecan proteoglycan family. The syndecans mediate cell binding, cell signaling, and cytoskeletal organization and syndecan receptors are required for internalization of the HIV-1 tat protein. The syndecan-2 protein functions as an integral membrane protein and participates in cell proliferation, cell migration and cell-matrix interactions via its receptor for extracellular matrix proteins. Altered syndecan-2 expression has been detected in several different tumor types. [provided by RefSeq, Jul 2008] (NCBI Entrez Gene Database, 6383)
Set type: gene perturbation
Association: gene-gene perturbation associations by differential expression of gene A following perturbation of gene B
Measurement: gene expression by RNA-seq

Increased expression (282):
RSPH6A AKR7A3 IDI2 DAW1 HMX3 AMN SLC4A1 SLCO2B1 RORC NAP1L5 NR1I3 BBS5 GABRD ASB17 COX6A2 GOLGA6B IL21R SCEL CDH22 MINDY4B TMEM215 GBX2 FLACC1 PRKAR2A MAS1
H1-6 ZNF804A DPEP2 TOMM20L PCBD1 CDKN2B CA6 KCNJ9 C11orf87 LKAAEAR1 HORMAD2 SOX14 CELF6 PLIN1 NRGN TMEM176A ADRB2 GHRH NDST4 EPPIN CD19 NRROS TRPV6 TREML1 IL2RA
IL23R CAPS ZAP70 RAMP1 GMPR2 PODNL1 EPHB3 TMEM184A NUDT18 DBH BAAT BHLHE40 S100A9 PSD2 PTGER1 TDRD6 NPR3 CPB1 MYL3 CIMIP2B SEMA4G RHCG GRAP GATA1 LTB
NPIPB8 ABHD10 SCIMP DMBX1 CYP3A4 NIN MMUT H2BC1 SPATA31H1 FAM240A MDFIC2 H4C15 SMIM45 GREP1 H3C14 TENT5D TEX13C CCDC9B C10orf67 LDHAL6A MEOX1 SLC6A19 PDE6A NYAP2 GOT1L1
HTR6 PARP3 SLC6A4 SLC6A1 MS4A4A ADGRE3 PLEKHG7 FAM187B TPBGL OR7C1 AMBP TNFRSF19 ERVFRD-1 NXPE1 PTGDR2 ATP13A5 ZNF99 PIGZ LOC124909439 RAI2 ICAM5 CCDC154 CDHR5 KLHL41 SLC7A9
CAMK2B SCT APOC2 APOC4 SNX31 RANBP3L FAM209A C2CD4A GLOD5 SPATA31E1 DNAJB13 DNAH12 LCT MUCL1 CLDN34 EFCAB9 RSPH10B2 S100A14 S100A12 S100A11 SPANXN3 HCLS1 CCL19 B4GALNT1 NR5A1
QRFP CLEC1A MOBP SLC25A31 SLC25A34 POU4F1 KCNA5 TEX29 LRRC24 CRYBA1 ITGB2 VWA3A KCNN4 VWA7 ISL2 ISL1 TEX19 COL17A1 ALKBH8 EPGN CALR3 CTXN2 RAD9B TGM6 OR13A1
PGM5 STMND1 MMEL1 EPO POTEJ FGF17 LAMP3 PSMA8 SSX3 GRAPL SULT1A4 MSLN CCNI2 TMPRSS13 SLC38A11 TMEM156 CMTM5 DHRS7C C21orf58 PCDHGB5 OR51I2 C11orf65 EPX GLI3 MRFAP1
ORAI3 NRG2 TRIB3 VOPP1 RPH3AL VEGFA MMP28 NIPAL3 ID4 UBA2 APOBEC3F UBXN2B ALKAL2 ZNF746 IWS1 ARMC7 GALC ANKH FERRY3 PIM1 CNOT4 C17orf114 PDGFRL CLCN3 PARVA
LGI2 ATIC FLT1 HDAC8 COG4 RWDD2B DGAT1 METTL23 CCDC32 ACD SYT7 HOMEZ UTRN EPN1 CLVS2 TRPT1 TECPR2 LYRM2 SSRP1 PLP2 PPT1 GARNL3 LAMA2 PALLD ZNF251
FAM171B PALM SETD3 RRAGC PECR VPS52 SMN1 PTPRR MYO19 BACE2 GTF3C5 CTDP1 CAPN1 OLFML2A TTBK2 SNX22 FAM161A TBC1D30 FLT4 RPL38 OTUD5 CCDC172 CENPO SNX6 ARPP19
IGF1R PLCXD1 ZNF551 F13A1 C1QL3 FHDC1 TCF7L1

Decreased expression (111):
GUCA1B KLK1 CLGN MINDY4 CSPG4 WWC1 MECR ELOVL2 LY6G5B SDC2 PIF1 DYRK1B CYP2F1 IL11RA LRRC26 CHRNA3 DRC3 ALS2CL ZBTB7B MC1R GRIN3A TOPORS COQ9 WAS TNFRSF1B
AKAP14 LHX1 SLC22A8 MAFG CRYGN COL19A1 PLIN4 UPB1 ARHGAP9 SPMAP2L SRC LRRC10B ZNF324B MCM3 DMP1 KLLN AKR7L RAB3B TMOD1 POU2AF1 CD52 C17orf107 GGTA1 ZNF365 PKHD1L1
PCDHGA1 FUT3 OR6B1 PENK CHAD OR14A16 DEFB131B AQP4 TVP23B ILDR1 PLEKHG2 RWDD3 SATL1 IQSEC2 CNOT3 TPX2 PLCL1 TRPS1 EGF UNC80 SETMAR THOP1 DUSP5 SLC2A4 MFN2
HCN1 MIOS EZR JPH3 ZKSCAN3 MICAL3 JMY ZBTB37 GPC6 HAUS8 CDR2 LRRIQ1 CHPT1 SETD4 GPR137C TRPC1 ARID4B PSIP1 ZNF141 AK6 DCLRE1C FGFR4 KIT MICALL2 CDK6
WDR1 ETS2 TCF24 MCTS1 PRDX4 NEK7 EHD4 ASXL1 DYNLT2B BRSK1 ZFP1
